Organism: Mus musculus
Source: Enrichr library RNAseq Automatic GEO Signatures Mouse
Set type: genes differentially expressed between conditions of a GEO RNA-seq study

Up-regulated or higher (250):
1600012H06Rik 2010315B03Rik 5330438D12Rik 6820431F20Rik Abca8a Acsl3 Acsl4 Acta1 Ap1s2 Ap1s3 Ap3s1 Aph1b Apod Arfip1 Arg1 Arl4d Atp6v0d2 B3glct BC021891 BC100530 Bmal1 Bmper CAAA01180111.1 Carnmt1 Cav2
Cbx3 Ccl6 Ccl9 Ccr1 Cd163 Cd24a Cd2ap Cd38 Cd84 Cdh19 Cdkn1b Celf4 CH25-588N10.2 Chil3 Cldn8 Clec4n Cp Cr1l Cry1 Cul4b Cxcl13 Cyp7b1 Dcn Defb1 Dipk2a
Disp2 Lbp Emx2 Esco1 F10 F13a1 Fam199x Fam76b Fbln2 Fcgr2b Flvcr1 Fpgt Fut2 Gbx1 Gcnt4 Gdpd2 Gm10557 Gm12254 Gm12543 Gm12669 Gm14295 Gm14325 Gm14387 Gm14434 Gm15280
Gm15446 Gm16363 Gm21092 Gm29397 Gm4631 Gm6483 Gm6710 Gm7206 Gna13 Gnpnat1 Gpatch11 H2bc21 Hmgb1 Hoxd8 Hprt1 Ifi44l Igip Igkv6-32 Insig1 Ism1 Itgb3 Jam2 Jrkl Kcne1 Kcnq1
Kif2a Klhdc7a Krcc1 Lgals2 Lin7a Lonrf1 Lonrf3 Lrg1 Lrif1 Lurap1 Ly6c1 Ly6k Lypd1 Lyve1 Fez1 Man2a1 Mdfic Medag Mid1-ps1 Mier1 Mmp8 Mmrn1 Mospd2 Ms4a4a Ms4a4d
Ms4a6d Ms4a8a Msr1 Mthfd2l Mylip Mzt1 N4bp2 Naa30 Naa50 Nampt Nrip1 Ociad2 Pals2 Pate13 Pcf11 Pcmtd1 Pcnp Pdcd10 Pde12 Pde4b Pdik1l Pgm2l1 Phospho2 Plac9 Plekhd1
Pnrc2 Ppm1k Ppp1cb Ppp3ca Prg4 Ptbp3 Ptp4a1 Ptp4a2 Rap1b Rap2c Rbis Resf1 Rlim Rnase4 Rnf128 Rnf138 Rnf170 Rnf2 Rnft1 Rnpc3 Rorc RP24-560O24.2 Rps12-ps9 Rrm2b Rrs1
Rsbn1 Rtbdn Scd2 Scn3b Sec11c Selenop Serpina3m Serpina3n Sh2d4b Gda Slc25a25 Slc30a4 Slf1 Smim15 Sntg1 Sowahc Sp4 Spcs3 Sptssa Srgn St6gal1 Stk17b Stk3 Stmn2 Stxbp3
Styx-ps Styxl1 Sumo1 Sycp1 Synpr Syt2 Tardbp Tdrd5 Tex38 Tifa Tlr4 Tmeff2 Tmem123 Tmem202 Tmem254 Tob1 Trim23 Tspan1 Ube2g1 Ugt1a1 Ugt1a10 Vmn1r-ps128 Wfdc17 Wnt2 Ypel2
Zc3h6 Zdhhc20 Zfand5 Zfp1007 Zfp120 Zfp36l1 Zfp52 Zfp53 Zfp617 Zfp654 Zfp68 Zfp758 Zfp942 Zfp943 Zfp944 Zfp946 Zfp960 Zfp961 Zfp966 Zfp968-ps Zfp970 Zfp984 Zfp995 Zfr Zmym5

Down-regulated or lower (250):
Birc5, Gm8741, Sfrp1, Loxl1, Spaca7, Mgl2, Slc22a12, Ppp1r16a, Hr, Pcolce, Pappa2, Khsrp, Ptgds, Bst2, Gm44790, Ldc1, Rcan1, Fam167b, Crb1, Htra1, Penk, Nmrk1, Scx, Ttll12, Mfap2,
Magi2, Zxda, Abcb8, Dbp, Gm4045, Gm14519, Nmral1, Phgdh, Gm15801, Aldh3b3, Mdk, Ubiad1, Itgae, Drc1, BC034090, Igsf9, Kif12, Adamts17, Gm3436, Padi2, Phpt1, Pnma8b, Prnd, Atg16l2, Maged2,
P3h3, Csdc2, Grik1, Rfx1, Adra1d, Pabpc1l2b, Pdgfrl, Gria4, Kif6, Cd74, Maged1, Acsf2, Myh14, Kansl2-ps, B4galt2, Cbx3-ps6, Slamf8, Cd209a, Bfsp1, Tgfb1i1, Plscr3, Abcc4, Foxm1, Gprasp2, Cdh16,
Adgrl2, Lamc3, Pcdha4, Slc9a3, Gas2l1, Rcn3, Olfm2, Rbm10, Rbm14, Tmem204, Sack1d, Slc22a14, Josd2, Fgf16, Tmem54, Plxnd1, Zmiz2, Gm15459, Cdk4, Gm28539, Dlg4, Art4, Aldh16a1, Mrc2, Ankle1,
Cenpn, Josd1-ps, Wwox, Podxl2, Lmntd1, Gcgr, Notch4, Parp3, Gm13453, Kirrel3, Cbr1b, St3gal4, Exoc3l2, Gm20784, Tceal3, Gm10617, Slamf9, Adamts7, Lipg, Irs3, Ltbp4, Gpr153, Pcnx3, Adra1b, Clmp,
Gm8783, Unc5b, Cx3cl1, Daam2, Tie1, Fndc9, Itpkb, Jmjd8, Samd3, Gm8116, Ncapd2, B4galt5, Mtss2, Obsl1, Gm21378, Gzmk, Pld6, Adamtsl2, Bmerb1, Gaa, H2-Ab1, Wdr93, Cyp1a1, Cpne7, Tacc3,
Cdca3, Gm5446, Bub1b, Angptl2, Plekhg2, Miga2, Coro2b, Tln2, Scart2, Atp11a, Mmp25, Cyfip2, Pou2f3, Ints1, Eomes, Pspc1, Eme2, Fkbp10, Adamts18, Tmem184b, Ncapg, Smoc2, Dusp9, Mxd3, Efemp2,
Dnah2, Gm7332, Fgfrl1, Aqp5, F2rl3, Plk1, Fbln5, Cdca5, Kif20a, Rab26, Cpz, Notch3, Ctsz, Adsl, Pdlim2, Lrrc75b, Pimreg, Ccdc102a, Frmpd1, Slc5a6, Cenpm, Capn6, Fblim1, Mcm7, Fhl2,
Fancd2os, Ipo4, Lrrc14, Nherf2, Hnrnpa1, Dyrk1b, Adamts10, Dcx, AC149090.1, Aldh1a2, Ephb1, Slc35a4, Ak5, Kifc1, Cxcl11, Soat1, Lhx1, Olfml3, Slc38a10, Hmcn1, Mmp17, Iqgap3, Cxcl10, P3h1, Col18a1,
Gm5786, Lmf2, Catsperz, Plat, Xkr5, H2-Eb1, Iglon5, Ankrd24, Ceacam2, Efnb3, Banp, LHFP, Catip, Pisd-ps1, Zdhhc8, Slc6a9, Emilin1, Fndc5, Nr1d1, Ift122, St3gal2, RP23-108H19.3, Gm6733, Dnaaf3, Prune2

Gene set: Generation Sequencing Pkd2 Mutant GSE137945 1
Study: GSE137945
